90 Minutes Irradiation Nfkbia GSE158743 3
Homo sapiens, Enrichr library RNAseq Automatic GEO Signatures Human

Study: GSE158743
Set type: genes differentially expressed between conditions of a GEO RNA-seq study

Up-regulated or higher (250):
TMEM132E, ACOX2, PCDHB10, KCNK3, AQP7, CLDN4, CARD16, SYP, GATA5, CXADR, RP11-460N11.2, RP11-691F15.1, ANKRD30B, BLZF1, OR51E2, RIBC1, TMEM59L, ADPRHL1, DYNC2LI1, FIGNL1, C11orf71, GBP2, CLDN12, APOL1, L3MBTL3,
FKBP10, ADORA2B, GLB1L, SAMD9L, VGF, EPHA5, SLCO4A1, ABCB9, TBCEL, MEAF6, C4B_2, STAT6, STX1A, TGM5, BACH1, PGGT1B, SPX, AP005901.1, PLAC1, B3GNT5, PRTG, SCN3A, SMPDL3B, EFHC1, ANTXR2,
TMTC2, SPTSSB, B3GNT3, MARCO, TSNAXIP1, TRUB1, ACSS3, FIG4, GOLGA7, SCRG1, RP11-435I10.3, IMPA1, SLC25A46, TCTN1, PJA2, EML2, CENPT, C21orf91, GPAT3, GDF15, NUDT10, EXOC3L2, CSTA, MMP13, LA16C-13E4.3,
PPME1, GALC, CTAGE11P, LRRK2, ZNF641, TMEM151A, BET1L, RAET1E, FUT9, ENO3, HEMK1, SYTL5, FAM86B1, P2RX4, TMPRSS11E, GULP1, KNDC1, ASAP2, RPRD1A, CTSA, CTBS, L3HYPDH, NPTX2, CERS6, UNC5C,
MAPK13, ADAMTSL4, IGFN1, PRKCH, NEFL, RIN1, LURAP1L, TRMT1L, NAT16, SLPI, CFI, ABRAXAS1, PRKG1, MLYCD, TRMT13, CFH, SIAE, NECTIN4, H3C10, ITK, LGALS3BP, CACNA2D4, KHDRBS2, KLRC3, SPART,
SLC26A11, POLI, HMGCL, BNIP3P4, ODAD2, RUNDC3A, CBR4, C1S, HPCAL4, AJ239321.3, MAN2A1, CDC37L1, MIER1, SLAMF7, ERLIN2, KLRC2, IFI44, P2RX7, OSTM1, AGPAT4, LIG4, P2RX5, ENO2, ENOX1, BEGAIN,
NEURL1, EFR3B, PAQR3, TSPAN1, OPN3, C2, IL1A, LRRC49, PCMTD2, MTHFD2L, ITGAX, IFIT3, C3AR1, HOXA11, CTD-2104P17.1, FGD5, NOL8, DACH1, SLC35F6, SRGN, AGT, SWT1, CPE, MYH15, CD3D,
ACHE, HNMT, MYH16, SHTN1, BCHE, CFB, TRPM6, IRAK2, RGPD1, MAPRE3, SULT1A1, GPR132, ADGRL4, MLLT3, TMEM86A, PROS1, SGK1, SLC25A36, UBE2L6, C4A, STING1, ANKK1, AP1AR, BBS10, OLAH,
LOXL4, FCRLB, MTMR11, PRR29, OASL, GADD45A, ARC, MAGI2, RAB8B, HRH1, ANAPC1P1, TMEM65, PAEP, MBLAC2, LIPH, ADAM28, ZBBX, RP11-496H1.1, LGR6, FCRL4, SPATA12, CTSB, POLR1F, NIPAL4, IL23R,
TMEM161B, ADAM9, BTN3A1, TTC39A, POGLUT1, SREBF1, GTPBP10, ARSK, OXR1, RENBP, SLC35D1, ARL6, ALDH3A2, AC098826.5, AREG, SLC47A1, SLC47A1P1, NGFR, ITFG1, PDK4, CCL26, C4B, KLHDC7A, CEMIP, RIC8A

Down-regulated or lower (250):
FAM111B, TBC1D16, CCN4, LYPD6, UBASH3B, TGFB2, NPTN, CDKN2C, LLGL2, INHBA, PKIA, SPTLC1, CCNF, HUNK, MACROH2A2, MFSD2A, MISP, FKBP5, FADS2, EVL, IL7R, HJURP, ACAT2, KIFC1, SLC1A3,
CAV1, MOB3B, SERPINE1, PDPN, MYL4, ALPP, MT2A, CDK14, SERPINE2, IGFBP7, OLFML2A, SYTL3, CDC25B, TRIB2, WDR62, KNOP1P5, OLA1P3, PARP16, SCN2B, SMOC1, PDZRN3, FBXL16, WNT11, ADAMTS2, EXT1,
GGCX, A2M, CST5, BACE2, MAST2, DEUP1, MYBL2, ZNF85, GNAZ, BMP4, LBH, CCN2, CCDC3, LMCD1, L1CAM, DPYSL2, DPY19L2, RHOBTB1, ZSCAN31, MEIS1, VASP, THBS1, MYCN, LAMC2, MAP3K7CL,
MVD, TAGLN, PHAX, DHCR7, NFKBIA, SAPCD2, TMEM97, FASN, GTSE1, TRHDE, ITPRID1, LDLRAP1, BABAM2, MTA2, SLCO2A1, SREBF2, NR4A1, SALL4, LDLRAD4, HNRNPA1P33, GCNT1, PSPC1, GALNT17, PDGFB, ROS1,
PGRMC1, KCNA1, SYN2, CLSTN2, SLC9A3P2, ANXA8, GLTP, PELP1, LAMA3, RAD54L, KRT14, RNGTT, CAPN6, CCL2, TAF5L, EI24, PANX2, OTUD7A, TEF, HTR2A, ZFP1, DHCR24, CMKLR2, MSLN, SCX,
PLOD2, ANO1, ST6GALNAC5, HOXD10, TSPYL1, KRT75, KCMF1, AK4, MS4A15, CRACDL, PI3, ANO2, GABRB3, COL1A1, MYO5BP3, KIF17, LARGE1, PDGFC, EDA, STK38L, FGFR2, COL4A4, COL8A1, LIMS2, TGIF2,
SDC2, MXRA7, SLC12A8, IL34, ANKRD1, MFAP5, PIM1, SSPN, MYEOV, NF2, FXYD6, SQLE, AMPH, LOXL1, IGSF3, ERLIN1, ADCY2, CCDC85C, OAF, MSMO1, INSIG1, ARMH4, CALB2, HNRNPA1P66, SEPTIN5,
RABL6, SPTBN5, ESM1, ACTBL2, NUP50, KISS1, MMP9, LPL, CNTN1, GPC1, KRT17, CDHR1, PCYT2, ZNF503, MVK, APOBEC3B, LAMC3, NETO1, CSNK1G2, MYL2, DPYSL3, IGFL3, DHRS2, TBC1D1, CCDC80,
IGFBP5, MYORG, HAPLN1, ILDR2, CYTH3, SDC3, CHRNA7, DSP, TNFRSF11B, BTBD2, GABRA5, PIK3R3, STRA6, HBEGF, SEMA3E, KCNK1, RAB11FIP4, CXCL14, TINAGL1, SHISA2, ANXA8L1, PMEPA1, DUSP10, HMGCS1, TMEM171,
DCBLD1, AP1M2, GLP2R, KMT5A, PGD, RNF150, UBE2QL1, UNKL, RBFOX2, CDC42BPG, GABRG3, RTN4R, PRC1, LRRN1, TNFRSF13C, RBM3, NOCT, TIMP3, KIRREL3, LRRC32, HR, PTPRJ, EFEMP1, SEMA7A, FBXO31
